# CPC012 A375 6H-ossk 647368-10.0

Organism: Homo sapiens
Source: Enrichr library LINCS L1000 Chem Pert
Set type: genes differentially expressed after treatment with a drug or compound
Resource: https://clue.io/

Up-regulated or higher (64):
IBTK AFF1 SLC29A1 NPEPL1 CD44 PPFIBP2 PLSCR2 CTNND1 SERPINB13 PROM1 PTPN21 TOX4 TM4SF1 ALDH1L1 RFX1 ABCD3 NR4A3 RNASEH2A MYO10 TMPRSS3 SMYD3 IDH3B TMEM156 MPP3 ARHGAP19
ATOSB OLFML2B PRKX BRD3OS LHX2 BMAL1 C6orf62 ATXN2L RPA1 NPTN TGM2 FBXO7 APOOL LAG3 OGT NPR3 HAVCR1 RREB1 RFPL2 ZNHIT1 IFNGR1 ZNF93 ZXDB DIMT1 SHTN1
PRPF18 CTBP2 NPR2 ZRSR2 GAPDH SCYL3 DTNA CBLL1 MAPRE3 NUSAP1 SRC OGFRL1 HSPA1L PPIA

Down-regulated or lower (61):
ZNF821 CD6 TOR1A DNAH3 CLCN7 ATP6V1C1 EXOSC5 BRCA2 FZD7 ARHGEF12 GCG DHRS2 NPRL3 PLS1 ATXN7L1 CTAG2 BHLHE40 FGFR2 UGGT1 ETHE1 EDA CAPN6 FCRL2 AQP1 PEBP1
HADHB TIMM17B CALD1 CA14 INPP1 DNAJC2 ASB4 GAPDH EGFR HAGH COPB2 ABCC8 GRB10 CASP10 HFE SH3BP5 ZNF862 RPL23AP7 ARF6 ZNF451 ATP2C1 CEP97 DLAT RAB27A PLEKHH3
FXYD6 FAHD2A AZI2 BLVRA ARPC2 CEP83 SLC35F6 CCDC144A ASGR2 PSMB10 DLD
